Organism: Homo sapiens
Source: Harmonizome dataset CMAP Signatures of Differentially Expressed Genes for Small Molecules
Set type: small molecule perturbation
Association: gene-small molecule associations by differential expression of gene following small molecule perturbation
Measurement: gene expression by microarray

Increased expression (98):
CA1 IQSEC1 OAZ3 HDAC7 GABBR2 HNF1B MEF2C PLEKHS1 MAP4 SLC22A17 CFAP410 B9D1 SPON1 PKNOX2 GNAO1 TREM2 GRK2 ZNF639 SSX3 CACNA1I BMP15 PCK1 HIVEP2 BTNL3 FGF4
NFKBIL1 PCOTH TAOK2 ZNF518A DNAJA4 SYNGR3 C5 POFUT2 NRP1 RHEB DOCK9 MAPK8IP3 SMYD2 SIGLEC8 MX1 PSG4 KDM5C ELN ACBD4 H4C3 SMARCD1 SORBS3 MAP3K1 NALF1 FCN2
ABO SNX11 LOC730101 IGHA1 SLN ETV4 ZC3H7B CYP27A1 PICALM IDH3G KCNMA1 C19orf73 IFNA17 IGLJ3 LIMD1 ZNF749 ADAM22 TMEM63A PRKACA PRKG2 CCDC57 MLXIPL PHLDA1 AFF1 NDST1
IFITM1 GSK3A FAM168A COLQ ATP6V0A2 B3GNT3 USF2 PREX2 IRS4 BMP7 RAB6A UBOX5 PSG9 GNB1L CHRNB3 GSTA1 SUSD4 PML HRH2 APBA3 BORCS6 BLK TBX6

Decreased expression (99):
GSDMD INO80D HLA-DMA TUBB2A TEDC2 SENP7 PPP1R13B SPATA2L PLA2G7 POR CDO1 ART1 SETD1A XDH TPM3 SLC20A2 CEP41 PGPEP1 PRAF2 MAP6D1 DGKG GTF2IRD1 ADGRG2 PCDHGA10 SLCO1C1
MKRN3 TRPV6 CTRL DNAI4 CPTP PIAS3 SPHK1 MAPK3 CLPB AP4M1 FOXO4 C5AR1 CHST7 SLC8B1 H4C6 H2AC15 SYNDIG1 CD70 POM121 CRYL1 SERGEF TRAPPC14 DUSP8 GABRA4 MRNIP
TPRA1 SPINT1 THEM6 AIPL1 HP1BP3 RPL13P5 DGAT1 LINC03124 IFT81 PKIG IFIT2 WNT16 KIF24 CEMIP2 CYP17A1 TEC LHFPL6 TTLL1 SNAI1 CA11 DNAJC1 GPRIN2 MPP3 LZTS3 SYNC
SLC12A8 MVD EPX H4C4 SLC15A3 GPR27 GP1BA SLC5A5 TTPAL H2BC10 SMPD2 CD101 CHRNB1 ANXA2P2 NDE1 RFX2 CAPN15 SLC7A2 MTNAP1 LIMS2 MTG1 TET3 IFI6 TMEM120B

Gene list: solasodine-2170
